KLF15 DEFICIENCY MOUSE GSE7137 CREEDSID GENE 676 DOWN
Mus musculus (genes given as human orthologs), ChEA3 benchmark signatures

Content: genes that go down after a single transcription factor is knocked out, knocked down or overexpressed (GEO study)

Genes (414):
AAMDC, ABCB4, ABCD3, ACAA2, ACACB, ACAD11, ACADL, ACADM, ACADSB, ACADVL, ACAT1, ACO2, ACOX1, ACSL1, ACTG1, ACTN2, ADAM9, ADH5, ADHFE1, ADIPOQ, ADK, AK1, ALDH1A1, ALDH2, ALDH6A1,
ALPK3, ANKRD2, ARFGEF1, ARL3, ASB11, ASNSD1, ATP1A2, ATP1B1, ATP2A2, ATP5F1A, ATP5MK, ATP5PB, ATP5PF, ATP6V0C, ATP6V1G1, BCCIP, BCKDHA, BCKDHB, BEX1, BHLHE40, C1QBP, CALM2, CALR, CAMK2G, CAT,
CAV1, CBFB, CCDC6, CCN2, CCT2, CCT7, CDK2AP1, CDV3, CHCHD2, CISD1, CLPX, CLUH, COG6, COPS3, COQ8A, COX5A, COX6A1, COX6A2, COX7A2, COX7A2L, CPEB4, CREG1, CRYAB, CS, CSRP3,
CTBP1, CTDNEP1, CTSL, CYC1, DAP3, DBI, DBT, DCAF11, DDIT4L, DECR1, DES, DGAT2, DLAT, DNAJB9, DNAJC21, DNAJC8, DUSP1, DVL1, ECH1, ECHS1, ECI1, ECI2, EEF1A1, EEF1B2, EEF1G,
EEF2, EIF1, EIF2B4, EIF3C, EIF3D, EIF3E, EIF3I, EIF4A3, EIF4G3, EIF4H, EMC2, EMG1, EPHX2, EPRS1, ETFA, ETFB, ETFDH, FABP3, FABP4, FAM162A, FBP2, FDX1, FHL1, FKBP9, FLNB,
FMOD, FYCO1, GAA, GABARAPL1, GADD45G, GCSH, GMPR, GOT2, GPAM, GSK3A, GSTK1, GSTM1, GSTM2, GSTP1, H19, H2BC4, HADH, HADHA, HADHB, HHATL, HIBADH, HINT1, HINT3, HK2, HNRNPA3,
HRC, HSD17B10, HSD17B4, HSPA5, HSPA8, HSPB1, HSPD1, HSPE1, IDH2, IDH3G, IFITM3, ISCU, ITGB1BP2, IVD, JTB, KCNA7, KLF10, KLF15, KLHL21, KTN1, LAMP1, LAMTOR3, LARP1, LARP4B, LDB3,
LDHB, LGALSL, LMCD1, LPL, MACROD1, MAT2B, MBNL1, MCRIP2, MDH1, MDH2, MFN1, MICOS10, MLXIPL, MLYCD, MMUT, MPC1, MPC2, MRFAP1, MRPL22, MSRB1, MYH2, MYH7, MYL12A, MYL2, MYL3,
MYLK2, MYOZ2, NACA, NAP1L4, NCKAP1, NDRG2, NDUFA1, NDUFA11, NDUFA2, NDUFA5, NDUFA8, NDUFA9, NDUFAB1, NDUFB10, NDUFB11, NDUFB3, NDUFB4, NDUFB5, NDUFB6, NDUFB9, NDUFC2, NDUFS1, NDUFS2, NDUFS3, NDUFS7,
NDUFV1, NDUFV2, NFKBIA, NFKBIB, NFS1, NNT, NPM1, NR4A1, OAT, OAZ1, OGDH, OXCT1, P4HB, PAICS, PAIP2B, PANK1, PBXIP1, PCBP1, PDHB, PDK4, PEBP1, PFN2, PGM2, PHB2, PHLDA3,
PHPT1, PHYH, PICALM, PIGP, PIM3, PINK1, PLIN4, PLIN5, PNPLA8, POLR2B, POMP, PPARGC1A, PPIA, PPM1B, PPP2CA, PPP2R1A, PPTC7, PRDX3, PRNP, PRXL2B, PSMA2, PSMA3, PSMA5, PSMC2, PSMC3,
PSMD12, PSMD6, PTP4A3, PXMP2, RAB5A, RAB6A, RACK1, RBBP7, RBFOX1, RBL2, RBM38, RERE, RGCC, RHEB, RHOB, RPA1, RPL10, RPL10A, RPL11, RPL12, RPL13, RPL13A, RPL14, RPL21, RPL22L1,
RPL23, RPL23A, RPL27, RPL27A, RPL3, RPL35, RPL35A, RPL36, RPL36A, RPL36AL, RPL38, RPL4, RPL6, RPL7, RPL8, RPL9, RPS10, RPS11, RPS12, RPS13, RPS14, RPS18, RPS26, RPS27A, RPS28,
RPS3, RPS4X, RPS6, RPS7, RPS9, RPSA, RRS1, RWDD1, RXRB, SAMD4A, SAMM50, SARAF, SCARB2, SDHA, SDHB, SDHC, SELENBP1, SELENOP, SELENOT, SERPINE2, SGCA, SGK1, SH3BGR, SLC16A1, SLC25A20,
SLC25A25, SLC25A3, SLC25A42, SLC2A4, SLC44A2, SMPDL3A, SMPX, SMTNL1, SNRK, SNRNP27, SNX17, SNX3, SPARC, SPARCL1, SRP19, SRP68, STARD7, SUCLA2, SUCLG1, SUMO1, SYNJ2BP, TANGO2, TCEA3, TCP1, TEX2,
THBS4, TIMM10, TIMM17A, TIMM23, TIMM8B, TMBIM6, TMEM109, TMEM126A, TMEM140, TMOD4, TMSB4X, TNKS2, TNNC1, TNNT1, TOB1, TOB2, TPM2, TRIP10, TSC22D1, TUBA1B, TWF2, TXLNB, UBA1, UBAC1, UBC,
UBR5, UCP3, UQCRC1, UQCRC2, UQCRFS1, UQCRH, USO1, VCP, VDAC2, VDAC3, WNK1, XIRP1, YWHAE, ZFP36
